Organism: Homo sapiens
Source: Harmonizome dataset CMAP Signatures of Differentially Expressed Genes for Small Molecules
Set type: small molecule perturbation
Association: gene-small molecule associations by differential expression of gene following small molecule perturbation
Measurement: gene expression by microarray

Increased expression (99):
- EIF4E (eukaryotic translation initiation factor 4E)
- TET3 (tet methylcytosine dioxygenase 3)
- ADM2 (adrenomedullin 2)
- SETD4 (SET domain containing 4)
- FAM106A (family with sequence similarity 106 member A)
- RRBP1 (ribosome binding protein 1)
- FCGR2C (Fc gamma receptor IIc (gene/pseudogene))
- RHBDD3 (rhomboid domain containing 3)
- CFAP410 (cilia and flagella associated protein 410)
- SLC8B1 (solute carrier family 8 member B1)
- KCNS1 (potassium voltage-gated channel modifier subfamily S member 1)
- PIAS3 (protein inhibitor of activated STAT 3)
- ARHGAP10 (Rho GTPase activating protein 10)
- ACRV1 (acrosomal vesicle protein 1)
- LRIG2 (leucine rich repeats and immunoglobulin like domains 2)
- MYT1 (myelin transcription factor 1)
- PIK3IP1 (phosphoinositide-3-kinase interacting protein 1)
- EFNA5 (ephrin A5)
- AXIN1 (axin 1)
- CD82 (CD82 molecule)
- POMGNT1 (protein O-linked mannose N-acetylglucosaminyltransferase 1 (beta 1,2-))
- TMT1A (thiol methyltransferase 1A)
- LARP4 (La ribonucleoprotein 4)
- RPS6KA6 (ribosomal protein S6 kinase A6)
- MAST2 (microtubule associated serine/threonine kinase 2)
- FSCN3 (fascin actin-bundling protein 3)
- MUC2 (mucin 2, oligomeric mucus/gel-forming)
- PCIF1 (phosphorylated CTD interacting factor 1)
- PTGDS (prostaglandin D2 synthase)
- DPY19L1 (dpy-19 like C-mannosyltransferase 1)
- SPDEF (SAM pointed domain containing ETS transcription factor)
- CILP (cartilage intermediate layer protein)
- MBD3 (methyl-CpG binding domain protein 3)
- DNMT3B (DNA methyltransferase 3 beta)
- NIPAL2 (NIPA like domain containing 2)
- DDR1-DT (DDR1 divergent transcript)
- TRIM22 (tripartite motif containing 22)
- RABL6 (RAB, member RAS oncogene family like 6)
- GNG3 (G protein subunit gamma 3)
- VPS13C (vacuolar protein sorting 13 homolog C)
- CIITA (class II major histocompatibility complex transactivator)
- PTER (phosphotriesterase related)
- PGPEP1 (pyroglutamyl-peptidase I)
- ZNF426 (zinc finger protein 426)
- SLC25A44 (solute carrier family 25 member 44)
- WDR44 (WD repeat domain 44)
- PPT2 (palmitoyl-protein thioesterase 2)
- BBS1 (Bardet-Biedl syndrome 1)
- TAF9B (TATA-box binding protein associated factor 9b)
- PAX1 (paired box 1)
- RAD23B (RAD23 nucleotide excision repair protein B)
- KDM4B (lysine demethylase 4B)
- KRIT1 (KRIT1 ankyrin repeat containing)
- ATP10B (ATPase phospholipid transporting 10B (putative))
- SLC49A3 (solute carrier family 49 member 3)
- KIF3C (kinesin family member 3C)
- AVL9 (AVL9 cell migration associated)
- ME1 (malic enzyme 1)
- PSG4 (pregnancy specific beta-1-glycoprotein 4)
- CTNNBIP1 (catenin beta interacting protein 1)
- AACS (acetoacetyl-CoA synthetase)
- SPOCK2 (SPARC (osteonectin), cwcv and kazal like domains proteoglycan 2)
- RPS11 (ribosomal protein S11)
- DDR1 (discoidin domain receptor tyrosine kinase 1)
- CD101 (CD101 molecule)
- SMPD2 (sphingomyelin phosphodiesterase 2)
- SLC35C1 (solute carrier family 35 member C1)
- HIRA (histone cell cycle regulator)
- PARP16 (poly(ADP-ribose) polymerase family member 16)
- DIP2C (DIP2 acetate--CoA ligase C (putative))
- SLC25A12 (solute carrier family 25 member 12)
- KIFC1 (kinesin family member C1)
- GPX2 (glutathione peroxidase 2)
- CPOX (coproporphyrinogen oxidase)
- KRCC1 (lysine rich coiled-coil 1)
- MT4 (metallothionein 4)
- CAMKV (CaM kinase like vesicle associated)
- BCLAF1 (BCL2 associated transcription factor 1)
- SYNGR1 (synaptogyrin 1)
- MST1 (macrophage stimulating 1)
- CDC14B (cell division cycle 14B)
- MYL10 (myosin light chain 10)
- RAB6B (RAB6B, member RAS oncogene family)
- TRAPPC10 (trafficking protein particle complex subunit 10)
- FGFR1 (fibroblast growth factor receptor 1)
- CHRNA2 (cholinergic receptor nicotinic alpha 2 subunit)
- CALM3 (calmodulin 3)
- BNIP1 (BCL2 interacting protein 1)
- DNAJC1 (DnaJ heat shock protein family (Hsp40) member C1)
- AVPR1B (arginine vasopressin receptor 1B)
- SLC2A6 (solute carrier family 2 member 6)
- USF2 (upstream transcription factor 2, c-fos interacting)
- TRD (T cell receptor delta locus)
- FAM86C1P (family with sequence similarity 86 member C1, pseudogene)
- ACSL4 (acyl-CoA synthetase long chain family member 4)
- PHACTR2 (phosphatase and actin regulator 2)
- KIAA0586 (KIAA0586)
- AIPL1 (AIP like 1 HSP90 co-chaperone)
- CTSZ (cathepsin Z)

Decreased expression (99):
AAAS, AATF, ABHD11, AGPS, ANXA2P2, APOC2, ATF3, ATG9A, ATXN2, B3GNT1, BATF3, BBC3, BRCC3, CCL2, CEP85, CHRNB2, CLDN15, CLDND1, COMMD10, COPS3, CRELD2, CRY1, CYB5R4, DCTN4, DGCR11,
DHX38, DHX8, DNAJC7, ENTR1, ERMP1, EXOSC9, FAM174C, GDE1, GMEB1, GOLGA8B, GSR, H1-2, H1-4, H2BC6, HACD3, HARS1, HMGB3P1, HNRNPF, INF2, INO80D, IRF2BP1, ITGA10, KDELR1, KIZ, LMAN2L,
LOC100127972, LOC202181, LRRC42, MAGOHB, MAPKBP1, MARCKSL1, MECR, MITF, MTG1, NAPG, NEK11, NFE2, NHEJ1, NT5C, PAAF1, PCDHGB5, PITRM1, PLEKHJ1, PLEKHO1, PLPPR3, PMVK, POLA1, PRCP, PRKRIP1, PRPSAP2,
PSMC3, RECQL4, RNF146, RSL24D1, SELENOW, SIRT2, SLC17A5, SLC35H1, SNRNP35, SPI1, STAU2, TCTN2, TMED1, TMEM127, TMEM184B, TRMU, USP20, USP39, VPS39, WASHC5, WDR46, YEATS4, ZNF211, ZNF408

Set: phenazone-1989
